Organism: Homo sapiens
Source: Enrichr library LINCS L1000 Chem Pert
Set type: genes differentially expressed after treatment with a drug or compound
Resource: https://clue.io/

Up-regulated or higher (76):
- ADAMTS8 (ADAM metallopeptidase with thrombospondin type 1 motif 8)
- ADRA1A (adrenoceptor alpha 1A)
- APMAP (adipocyte plasma membrane associated protein)
- ATP2A3 (ATPase sarcoplasmic/endoplasmic reticulum Ca2+ transporting 3)
- ATP6V0E1 (ATPase H+ transporting V0 subunit e1)
- ATXN10 (ataxin 10)
- BBIP1 (BBSome interacting protein 1)
- BIK (BCL2 interacting killer)
- BTN2A2 (butyrophilin subfamily 2 member A2)
- C6orf62 (chromosome 6 open reading frame 62)
- CCND2 (cyclin D2)
- CD68 (CD68 molecule)
- CDC14B (cell division cycle 14B)
- CLCN4 (Cl-/H+ antiporter 4)
- CLCNKB (chloride voltage-gated channel Kb)
- CMPK1 (cytidine/uridine monophosphate kinase 1)
- CPNE3 (copine 3)
- DCAF11 (DDB1 and CUL4 associated factor 11)
- DDB2 (damage specific DNA binding protein 2)
- DDX27 (DEAD-box helicase 27)
- DENND3 (DENN domain containing 3)
- DIPK2B (divergent protein kinase domain 2B)
- DLEC1 (DLEC1 cilia and flagella associated protein)
- DMWD (DM1 locus, WD repeat containing)
- ENPP1 (ectonucleotide pyrophosphatase/phosphodiesterase 1)
- EP400 (E1A binding protein p400)
- ERBB3 (erb-b2 receptor tyrosine kinase 3)
- FAM234B (family with sequence similarity 234 member B)
- GLUL (glutamate-ammonia ligase)
- HCG4B (HLA complex group 4B)
- HLA-DRA (major histocompatibility complex, class II, DR alpha)
- HSPG2 (heparan sulfate proteoglycan 2)
- IFT20 (intraflagellar transport 20)
- IGSF3 (immunoglobulin superfamily member 3)
- IREB2 (iron responsive element binding protein 2)
- ITGA2B (integrin subunit alpha 2b)
- ITGB3 (integrin subunit beta 3)
- ITGB4 (integrin subunit beta 4)
- ITGB5 (integrin subunit beta 5)
- ITIH4 (inter-alpha-trypsin inhibitor heavy chain 4)
- KCNF1 (potassium voltage-gated channel modifier subfamily F member 1)
- KCNJ12 (potassium inwardly rectifying channel subfamily J member 12)
- KLHL20 (kelch like family member 20)
- KLHL26 (kelch like family member 26)
- KRIT1 (KRIT1 ankyrin repeat containing)
- KRTAP2-4 (keratin associated protein 2-4)
- LAMB1 (laminin subunit beta 1)
- LHFPL6 (LHFPL tetraspan subfamily member 6)
- LPAR2 (lysophosphatidic acid receptor 2)
- LRRC41 (leucine rich repeat containing 41)
- MBNL1 (muscleblind like splicing regulator 1)
- MIS18A (MIS18 kinetochore protein A)
- MPP3 (MAGUK p55 scaffold protein 3)
- MRM2 (mitochondrial rRNA methyltransferase 2)
- MYCBP (MYC binding protein)
- MYO1F (myosin IF)
- NALF2 (NALCN channel auxiliary factor 2)
- NOX4 (NADPH oxidase 4)
- NPM1 (nucleophosmin 1)
- NR0B1 (nuclear receptor subfamily 0 group B member 1)
- NR2F6 (nuclear receptor subfamily 2 group F member 6)
- OR7C1 (olfactory receptor family 7 subfamily C member 1)
- OTOF (otoferlin)
- PMPCA (peptidase, mitochondrial processing subunit alpha)
- PNLIPRP2 (pancreatic lipase related protein 2 (gene/pseudogene))
- PPP2R5D (protein phosphatase 2 regulatory subunit B'delta)
- PRDM5 (PR/SET domain 5)
- RARB (retinoic acid receptor beta)
- RBMS1 (RNA binding motif single stranded interacting protein 1)
- SMC3 (structural maintenance of chromosomes 3)
- ST3GAL6 (ST3 beta-galactoside alpha-2,3-sialyltransferase 6)
- TAF1A (TATA-box binding protein associated factor, RNA polymerase I subunit A)
- TMEM230 (transmembrane protein 230)
- TNFRSF25 (TNF receptor superfamily member 25)
- TPI1 (triosephosphate isomerase 1)
- UBOX5 (U-box domain containing 5)

Down-regulated or lower (79):
HFE, ADAP2, ADM, ALDH1L1, CD58, CRB1, FOXC2, EDA, GRB10, GHRHR, PLS1, DNAH17, DENR, COL19A1, CEP85, EVA1B, ADAM23, DLAT, CDK9, APRT, GRIK1, EML3, HSD17B11, CTNND1, DDX3X,
DTNB, CASKIN2, EP300, CHD7, CD81, FOXO4, ENTREP3, EPRS1, NRIP1, GMFB, CTSB, ARL3, GYS1, MAPKAPK2, CAPNS1, CACNB1, GPR65, CCDC144A, GDPD5, SHB, ARHGAP33, TNFRSF21, ELAVL1, HHLA1, EIF5B,
CLINT1, PPARG, ZNF586, CRYZ, CENPC, ZMYM2, ANKRD12, SFN, CLN3, FBXO11, NR2E3, RBM15B, FMO2, ALDH6A1, COG2, APBB2, FCAR, CHRNG, AMPD3, HSPH1, CSTF2T, LPCAT4, ENGASE, CEP83, PLK1,
HPRT1, CDHR1, RPA1, CHIC2

Set: CPC014 SKB 24H-hy-11001-10.0
